P2RY12 knockdown 96h MCF7
Homo sapiens, Enrichr library L1000 Kinase and GPCR Perturbations

Set type: genes differentially expressed after knockdown, knockout, mutation or overexpression of the named gene
Resource: https://clue.io/

Up-regulated or higher (300):
AAGAB ABI2 ACSL6 ADAM22 ADAMTS1 ADCY9 AKR1C1 ALDOC ANGEL2 ANXA11 ANXA2P3 ARFGAP3 ASTE1 ATF5 ATP12A ATP2B3 ATXN7L1 ATXN7L3B AVPR2 BIRC7 BLK BNIP3 BNIP3L BRINP2 BYSL
BZW2 C1orf116 C2CD2L C9orf40 CA5BP1 CACNA2D3 CALML4 CAMK4 CANT1 CASC3 CAST CATSPERG CBLL1 CBX6 CCDC177 CCDC22 CCDC82 CCPG1 CDC14A CDH7 CEACAM5 CFAP45 CFAP46 CIAPIN1 CIDEA
CIDEB CLEC7A CLK3 CLOCK CNKSR2 CNR1 CNTFR COL6A3 CRB1 CRTC3 CST8 CTRB2 CYRIB DCAF17 DCAF4 DHCR7 DHX29 DHX32 DLG3 DNAH7 DNAI4 DNAJB14 DNPH1 DRC3 DRC4
DTX3 EEF2KMT EFCC1 EFNA2 EFNA5 EIPR1 EMID1 ENC1 EPB41L4A EPCIP EPS15L1 EXOSC7 FAM106A FAM50B FAM86B1 FARS2 FBXW10B FCGR1BP FCGR2C FFAR2 FH FKBP14 FN3KRP FOLH1 FOXK2
FRAS1 FSTL4 GABRB2 GFOD3P GMFG GNA14 GOSR2 GPM6A GPR27 H2BC12 HIGD1B HIRIP3 HLA-F-AS1 HRH1 HSPA12A HTR1A ICAM3 IFNA21 IFT122 IL2 INO80D IQSEC1 ITGB1BP1 JPH3 KANSL3
KAT8 KCND2 KCNIP1 KCNQ3 KLHL3 KRT13 KRT16 KRT24 KRT4 KRTAP5-9 LAMP5 LAT2 LENEP LHX2 LIAS LIN7C LMAN2 LOC100131510 LOC100287483 LOC100506469 LRP2BP LRRC1 LRRC37A3 LRRC37BP1 MAGEB2
MAT1A MBTPS2 MC3R MCAM MEP1A METTL9 MIR600HG MMP27 MPV17 MRAS MRPS14 MUC8 MYC MYEF2 MYLK MYO1A MYO7A MYOM2 NABP1 NCBP2 NDUFAF3 NEURL1 NNAT NOC4L NSUN5P2
NSUN7 NUCB2 OCRL ODC1 OPRD1 OR11A1 OR12D3 OR2C1 ORC5 PARG PARP1 PARP3 PAXBP1 PCK2 PCYT2 PDAP1 PDHX PDX1 PEX11A PI4KA PIGB PKIG PODNL1 POLR2J4 POM121L2
POMC PPIA PPP1CB PPY2P PRKAG2 PRKG2 PRR5 PRX PTCD2 PTENP1 PUS1 PYGO1 RAB11FIP3 RAB13 RAB14 RAD23A RAMP2 RBKS RBM7 REG1A RHO RPL27 RPL39 RPL7 RPS15
RPS27L RWDD2A SAGE1 SBNO1 SBSPON SCARB1 SCNM1 SH3GL2 SH3PXD2A SKIC2 SLC11A1 SLC12A3 SLC13A3 SLC22A14 SLC31A1 SLC4A1AP SLC6A6 SLCO2B1 SMAD9 SNORA21 SNX17 SPATA1 SPATA20 SPON2 SPRR3
SRD5A3 STAM2 STK39 SYNGR4 SYT13 TAS2R14 TBC1D22A TBL2 TBP TCFL5 TIAM1 TIAM2 TIMM17A TMEM11 TMPRSS5 TNIP3 TNR TOGARAM1 TOM1L2 TRAP1 TRAPPC11 TRAPPC2L TRMU TRPC4 TRPC7
TTC27 TTI1 UBA52 UBAP2L UBE2D2 UGP2 UTP6 VCX2 VILL VPREB3 VPS50 WDR25 WDR77 ZC3H7A ZKSCAN8 ZMYND10 ZNF248 ZNF324B ZNF415 ZNF528 ZNF550 ZNF629 ZNF672 ZNF816 ZSCAN12

Down-regulated or lower (300):
BPHL, PPEF2, SLC25A31, AGAP2, HDAC5, SLC26A6, CD1A, KNL1, RFPL1, SLC19A4P, EIF2AK2, SMG7-AS1, QTMAN, TAS2R7, MAG, FAM182A, ZNF426, UTF1, ACAP2, MTMR7, F2RL2, PLK3, CAPZB, LIMK1, NPHP1,
TTTY2, PITPNB, SNCG, ADRB3, ROM1, RIPPLY3, DST, ALDOAP2, LOC100505960, TRPA1, CFAP43, UBE2L3, MAST1, SYCE1L, ASCL2, CACNG1, APOL1, ANKS1A, RGS17, ELL2, CELF3, UBC, MTMR10, ZDHHC3, OPRM1,
CACNA1E, EFNB1, C13ORF41, MYOZ2, SHH, CFAP410, PSMB6, WASHC5, NCLN, MRPL19, MAP3K9, ZNF281, DSC1, EHMT1, BBC3, FOXE3, CNGB1, TRIM17, ZNF385D, MYO7B, SCN4A, ZNF804A, CYP2R1, PARP2, GATA3,
TEX12, ZFHX3, TAF2, PTPA, KLHL22, CHRNA5, ZNF80, TBC1D8, SLC45A2, GRM7, AVIL, SGCB, PPIAL4A, TRMT44, RPL34, SLIT1, OR7E87P, NTRK1, HOXB8, GCM2, DIAPH3, PBOV1, TGFA, PTPN21, LOC100127886,
LOC100130354, DUOX1, GABRG3, PATJ, LAMB4, INTS3, AKT1, DUSP12, MBD3, LINC00574, GCM1, ZNF254, LOC57399, RANBP3, RTEL1, FAM90A1, PHLDA1, SQSTM1, ANKRD40CL, EREG, TESPA1, KDM5C, MYH7B, APBB2, BRF1,
SOX30, DGCR8, ZER1, TRAM2, TMEM156, NPY2R, LILRA1, INSRR, VHL, NET1, RPLP1, POU3F2, MYCT1, HBEGF, CCDC144A, TBK1, KLRC4, USP1, RPS6KA6, MED20, TONSL, GNPDA1, MORC1, ENTPD2, CDH9,
TIA1, DTX4, ANKRD2, YARS2, ADAM19, ZBTB33, PDPK1, MYBPC3, ZPR1P1, MAFF, ACOXL, ZNF219, CSN1S1, GPR50, CLCA3P, DELEC1, CYP3A43, RXRB, H4C4, LINC00837, PIK3C2G, KLHDC3, KIF25-AS1, TRPM1, THNSL1,
RARS2, RBPJ, A1CF, MBL2, NTN1, CYP2F1, FCN2, TFAM, PPP1R1A, GP5, YIF1B, RBMXL2, TLL1, U2AF2, SPO11, ANKLE2, MAPK4, CD5L, H6PD, ZNF574, SEMA4F, RAB9BP1, DNAJC13, TRIM46, NRDE2,
ANP32CP, GAPDH, FRMD4B, TEDAR, OR2J3, ZNF674, CCN6, JAK3, PTPRO, AGBL3, TM4SF5, ITGB1, HDGFL3, LILRA3, C8orf44, UPK1A, RRAS2, CD40LG, KPLCE, TEF, SIRT4, BTN2A3P, IFNA8, ZBTB18, FBXO24,
MCF2L2, IL17A, TIGD6, CDK7, PRDM10, RPP25, TNFSF11, LIN28A, TACR1, BOK, SEZ6L, MYH1, LORICRIN, NAP1L2, MVB12B, H4C6, GRIK4, CD244, ZNF335, SIGLEC8, TMEM50A, DNAH2, ZNF471, NTN3, AMELY,
SLC25A42, ATP1B4, NAG18, MPPED1, CFAP68, SLC4A10, PDIA2, MYO1E, LZTR1, UPK2, TMEM59L, TMEM121, ACOX3, CUX2, FZD8, LDHAL6B, SNAI1, NRF1, TUBA3C, SLC10A1, CSRP3, EGF, RAX, LOC220077, LCE2B,
ADM2, TRPC5, BMP6, ETV1, HNRNPH2, ZNF234, SLC35B1, SELE, ZNF41, KCNV2, JPT2, MOB4, CDH20, CDY1, DUSP3, POMT2, NOVA2, ANKRD36BP2, NAGLU, ALG12, LIG4, H2BC17, TRDN, BTBD8, IQSEC2
